Organism: Homo sapiens
Source: Harmonizome dataset LINCS L1000 CMAP Signatures of Differentially Expressed Genes for Small Molecules
Set type: small molecule perturbation
Association: gene-small molecule associations by differential expression of gene following small molecule perturbation
Measurement: gene expression by L1000 assay

Increased expression (136):
- 1060P11.3
- ABCC4 (ATP binding cassette subfamily C member 4 (PEL blood group))
- ABCG2 (ATP binding cassette subfamily G member 2 (JR blood group))
- ACAD8 (acyl-CoA dehydrogenase family member 8)
- ACOT7 (acyl-CoA thioesterase 7)
- ANOS1 (anosmin 1)
- APLP2 (amyloid beta precursor like protein 2)
- ARHGAP32 (Rho GTPase activating protein 32)
- ARHGEF18 (Rho/Rac guanine nucleotide exchange factor 18)
- ARID4B (AT-rich interaction domain 4B)
- ASAP3 (ArfGAP with SH3 domain, ankyrin repeat and PH domain 3)
- ASMTL (acetylserotonin O-methyltransferase like)
- ASNS (asparagine synthetase (glutamine-hydrolyzing))
- ATP6AP2 (ATPase H+ transporting accessory protein 2)
- ATP6V1D (ATPase H+ transporting V1 subunit D)
- BAMBI (BMP and activin membrane bound inhibitor)
- BEX3 (brain expressed X-linked 3)
- BIK (BCL2 interacting killer)
- BIRC3 (baculoviral IAP repeat containing 3)
- BLVRA (biliverdin reductase A)
- BZW2 (basic leucine zipper and W2 domains 2)
- CA2 (carbonic anhydrase 2)
- CALCOCO2 (calcium binding and coiled-coil domain 2)
- CALM1 (calmodulin 1)
- CCNA1 (cyclin A1)
- CCND3 (cyclin D3)
- CD9 (CD9 molecule)
- CDK19 (cyclin dependent kinase 19)
- CDKN1A (cyclin dependent kinase inhibitor 1A)
- CDKN1C (cyclin dependent kinase inhibitor 1C)
- CEACAM7 (CEA cell adhesion molecule 7)
- CKB (creatine kinase B)
- CLU (clusterin)
- CPD (carboxypeptidase D)
- CRIP1 (cysteine rich protein 1)
- CRISPLD2 (cysteine rich secretory protein LCCL domain containing 2)
- CTH (cystathionine gamma-lyase)
- CYB5R1 (cytochrome b5 reductase 1)
- DDIT4 (DNA damage inducible transcript 4)
- DNAJA1 (DnaJ heat shock protein family (Hsp40) member A1)
- DNAJB1 (DnaJ heat shock protein family (Hsp40) member B1)
- DNAJC6 (DnaJ heat shock protein family (Hsp40) member C6)
- DUSP5 (dual specificity phosphatase 5)
- DUSP6 (dual specificity phosphatase 6)
- EFNB2 (ephrin B2)
- ELOVL5 (ELOVL fatty acid elongase 5)
- ENOPH1 (enolase-phosphatase 1)
- FABP7 (fatty acid binding protein 7)
- FBLN5 (fibulin 5)
- FCGBP (Fc gamma binding protein)
- FGFR3 (fibroblast growth factor receptor 3)
- FKBP1B (FKBP prolyl isomerase 1B)
- FOSB (FosB proto-oncogene, AP-1 transcription factor subunit)
- GADD45A (growth arrest and DNA damage inducible alpha)
- GATA3 (GATA binding protein 3)
- GCH1 (GTP cyclohydrolase 1)
- GLRX (glutaredoxin)
- GNAI2 (G protein subunit alpha i2)
- GNG11 (G protein subunit gamma 11)
- GPD1L (glycerol-3-phosphate dehydrogenase 1 like)
- HMOX1 (heme oxygenase 1)
- HPCAL1 (hippocalcin like 1)
- HSPA1A (heat shock protein family A (Hsp70) member 1A)
- HSPA4L (heat shock protein family A (Hsp70) member 4 like)
- HSPH1 (heat shock protein family H (Hsp110) member 1)
- ICAM1 (intercellular adhesion molecule 1)
- IDH1 (isocitrate dehydrogenase (NADP(+)) 1)
- IFI27 (interferon alpha inducible protein 27)
- IFI6 (interferon alpha inducible protein 6)
- IFT57 (intraflagellar transport 57)
- IL6ST (interleukin 6 cytokine family signal transducer)
- INSIG1 (insulin induced gene 1)
- ITGA6 (integrin subunit alpha 6)
- ITM2A (integral membrane protein 2A)
- KLF4 (KLF transcription factor 4)
- L1CAM (L1 cell adhesion molecule)
- LAPTM4B (lysosomal protein transmembrane 4 beta)
- LEF1 (lymphoid enhancer binding factor 1)
- LEPROTL1 (leptin receptor overlapping transcript like 1)
- LPIN1 (lipin 1)
- LSR (lipolysis stimulated lipoprotein receptor)
- MAB21L2 (mab-21 like 2)
- MAN2A1 (mannosidase alpha class 2A member 1)
- MSMO1 (methylsterol monooxygenase 1)
- NAMPT (nicotinamide phosphoribosyltransferase)
- NEU1 (neuraminidase 1)
- NLGN4X (neuroligin 4 X-linked)
- NOSIP (nitric oxide synthase interacting protein)
- NPC1 (NPC intracellular cholesterol transporter 1)
- OAT (ornithine aminotransferase)
- OLFM1 (olfactomedin 1)
- PAPSS1 (3'-phosphoadenosine 5'-phosphosulfate synthase 1)
- PAPSS2 (3'-phosphoadenosine 5'-phosphosulfate synthase 2)
- PCDH9 (protocadherin 9)
- PCSK5 (proprotein convertase subtilisin/kexin type 5)
- PHLDA2 (pleckstrin homology like domain family A member 2)
- PLA2G15 (phospholipase A2 group XV)
- PLCB3 (phospholipase C beta 3)
- PNMA2 (PNMA family member 2)
- PRKAR2B (protein kinase cAMP-dependent type II regulatory subunit beta)
- PRKCA (protein kinase C alpha)
- PRKCD (protein kinase C delta)
- PRKCZ (protein kinase C zeta)
- PTGDS (prostaglandin D2 synthase)
- RABAC1 (Rab acceptor 1)
- RAD9A (RAD9 checkpoint clamp component A)
- RAP1GAP (RAP1 GTPase activating protein)
- RGS10 (regulator of G protein signaling 10)
- RPS6KA1 (ribosomal protein S6 kinase A1)
- SCG2 (secretogranin II)
- SCPEP1 (serine carboxypeptidase 1)
- SELENOP (selenoprotein P)
- SERPINE1 (serpin family E member 1)
- SERPINE2 (serpin family E member 2)
- SERPINI1 (serpin family I member 1)
- SIK1 (salt inducible kinase 1)
- SLC1A1 (solute carrier family 1 member 1)
- SPINK2 (serine peptidase inhibitor Kazal type 2)
- SRPX (sushi repeat containing protein X-linked)
- STC1 (stanniocalcin 1)
- STK17A (serine/threonine kinase 17a)
- STX1A (syntaxin 1A)
- STXBP1 (syntaxin binding protein 1)
- TBPL1 (TATA-box binding protein like 1)
- THY1 (Thy-1 cell surface antigen)
- TIAM1 (TIAM Rac1 associated GEF 1)
- TIPARP (TCDD inducible poly(ADP-ribose) polymerase)
- TMEM41B (transmembrane protein 41B)
- TOB1 (transducer of ERBB2, 1)
- TPD52 (tumor protein D52)
- TPST2 (tyrosylprotein sulfotransferase 2)
- TUBA1A (tubulin alpha 1a)
- TUBB2A (tubulin beta 2A class IIa)
- TUFT1 (tuftelin 1)
- YES1 (YES proto-oncogene 1, Src family tyrosine kinase)
- YPEL5 (yippee like 5)

Decreased expression (59):
A2M, ADIPOQ, AMIGO2, ANP32B, ATF5, AUTS2, BPIFA1, CDKN1B, CEBPD, CILP, DACH1, DICER1, EDN1, EIF5A, ERBB4, HDGF, HMGA2, ID4, IGF2BP2, IGHD, IGHM, IGKC, IGL, IGLL3P, KEAP1,
KRT14, KRT17, KRT5, KRT6B, LPAR6, LPL, LTF, MBNL1, MEIS2, NTRK2, PARP2, PDE4C, PLAGL1, PLIN1, PLK1, POU2AF1, PRR11, RCBTB2, S100A2, SFRP1, SLPI, SPRR3, SUV39H1, THBS1, TLR4,
TNPO1, UPK1B, USP34, VGLL4, VTCN1, XBP1, ZHX2, ZIC1, ZNF721

Gene list: BRD-K69840642_HDAC6 inhibitor ISOX_RMUGS_6.0_h_10.0_um
